Organism: Homo sapiens
Source: Enrichr library Old CMAP
Set type: genes differentially expressed after treatment with a drug or compound
Resource: http://www.broadinstitute.org/cmap/

Up-regulated or higher (100):
LILRB3, GRM6, SDC3, ADAM22, FRY, PSCA, TNFRSF25, EZR, PHF7, ACSM3, SSBP1, AMBP, OCLM, MAU2, MAPK8IP3, GABBR1, DNMT3A, SCAMP1, INA, SLC4A4, GUSBP3, MYH14, MYBPH, NCKIPSD, ECE1,
CFAP68, SNCA, KCNA5, SCN2B, STAC, CHD5, PCDH17, FOXE3, EXTL3, FLJ22184, RUNX1, LOC100294102, TAPBP, FSCN1, CLCN4, DAO, KMT2D, AKAP8L, MLLT10, TSC2, DMBT1, PDLIM5, TIMP3, PARP3, SPOCK3,
KCND3, GK2, CD70, RTN2, LOC100289563, LOC100287927, RGS12, IL1RAP, SLC28A3, RPL23AP32, BCL6, CROCC, PLK3, FST, TPMT, NECAB2, ALOX5AP, LAMC2, KCNN1, KRT83, DEPDC5, HOXA1, RNF126P1, CYP4F8, SHFL,
SNAP25, CA10, FGF21, BIRC7, SERHL2, BET1L, COL6A1, FUT6, JPH3, NOVA2, CHRNA10, C1QTNF1, F9, CD4, EPAS1, TAF6L, GIPR, GPR162, PXDC1, KANK1, OR2B6, ADAM28, SYNDIG1, POU2F2, EMP1

Down-regulated or lower (100):
PCDHA9 ATG10 GBP2 NPR3 NDOR1 LOC100287025 FRK TGFB1I1 LOC100288640 CBL CHST7 ZNF552 RFXAP VIPR1 SPSB1 EFNA3 LOC729991 ZDHHC11 MMP3 SLC25A23 KREMEN2 FANCE GPR157 SLC3A1 PORCN
PACS1 PRF1 ADGRG2 RPGR VGF IFI35 FKBP1B GRPR CACNA1H H2AC13 RBL1 PECR ZNF350 TBX19 YIF1B CAPG FMOD GABRB2 PMCH PHEX GABRA2 DTX2 TMEM242 ZNF362 FAM204A
TMPRSS4 STAB2 ZNF35 IFT140 AUTS2 STRA6 GPR27 ZCWPW1 ADCY7 NDE1 KPNA5 LOC100288007 H2AC16 ZNF136 YY2 RNF122 NPFFR1 BHLHE41 SLC5A5 CAMK1 SLIT2 MAP2 SCN10A MAGEB2 CASZ1
ITGA3 SCAI LTBP2 IRF6 CNNM4 H2BC7 HOXC5 B3GNT3 HLA-DRB1 MACF1 NIPAL2 INO80D ARHGDIB SCGB2A2 APOLD1 CEACAM4 SLC17A2 ZNF821 BMP15 LMX1B CLDN17 OSGIN1 SLC12A6 DNAJC28 RAB3D

Gene list: fludroxycortide-6039
